# pentetic-acid

Organism: Homo sapiens
Source: Harmonizome dataset LINCS L1000 CMAP Chemical Perturbation Consensus Signatures
Set type: small molecule perturbation
Association: gene-small molecule associations by differential expression of gene following small molecule perturbation
Measurement: gene expression by L1000 assay

Increased expression (4):
- NISCH (nischarin)
- CDC42 (cell division cycle 42)
- UBQLN2 (ubiquilin 2)
- RRAGB (Ras related GTP binding B)

Decreased expression (4):
- MT2A (metallothionein 2A)
- MT1X (metallothionein 1X)
- MT1HL1 (metallothionein 1H like 1)
- MT1H (metallothionein 1H)
